Organism: Homo sapiens
Source: Enrichr library Drug Perturbations from GEO
Set type: genes differentially expressed after treatment with a drug or compound
Resource: http://www.ncbi.nlm.nih.gov/geo/

Up-regulated or higher (387):
DDX39A, TMA7, RPS25, CNOT7, GBE1, MRPS15, DTL, GPN1, THYN1, LRRC59, MCM2, PSMA4, RPL24, CLTA, ETF1, GLRX5, PTDSS1, TUBA1A, POLR1D, SUCLG1, RPL31, EDF1, MRPL23, NCAPG, TENT5A,
CAMLG, NMI, PLK1, PMPCB, HPF1, SNRPA, NDUFAF3, ZWILCH, PTTG1IP, CCNB2, UXT, SNRPD3, RUVBL2, RPS6, GSTO1, TRA2B, GNPAT, RAC1, PRPF40A, KIF20A, GNAS, EIF3K, NOP53, CCT3, PPP2R5E,
SEC31B, UTP3, MRPS33, ALG5, MTDH, UFD1, FAM162A, SYNE3, GOLGA7, COPB2, RPL7A, NDC80, CCNB1IP1, TALDO1, SLC25A6, COX7C, ASXL2, COX6B1, GABARAPL2, ARHGAP15, RPS7, CD3D, ATP1B3, MRPS31, DECR1,
RPL19, PTMA, EEF1B2, ECHS1, SLC35E2B, CCT5, SNX5, ZNF638, ARHGEF6, PSMA1, TMX2, EIF3D, RPS18, OLA1, PCNA, KLHDC2, PCNP, VDAC2, H3P6, NSA2, NME1-NME2, EIF3F, GUK1, SNRNP25, PPIB,
H4C3, ACTN4, ATP5MF, UNC119B, COX6A1, DCLRE1C, ANP32B, SUZ12, SAE1, HJURP, COPB1, USP1, PPIG, CLIC1, C6orf62, UBE2E1, RRM2, KIF14, RPL12, OXA1L, ARL6IP5, RAN, UQCRH, FNTA, BRD2,
RPL15, GMFG, ATP5MJ, ZNF266, NOTCH2NLA, TOMM7, RPL10A, RFTN1, SLC25A5, DPP8, PSMB1, LOC100507328, COX17, VIM, RBBP7, MDH1, NDUFA13, PSMB5, CHI3L2, CBX1, IGBP1, ITGB2, NDUFS5, REXO2, CDC20,
ASPM, CMTM6, TXNIP, HAX1, AKR1C3, GTF3A, SOD1, MLEC, FBL, PRKCB, COX6C, PPP1R8, SDCBP, EIF3G, DHFR, ISG15, HDAC1, MSL1, PSMD14, ERGIC2, PGM1, UBL5, CDC123, CCT4, EIF1,
DENND10, KIF2C, RNASET2, TTK, CENPU, ADSL, RPL4, AURKA, PSMD6, FKBP11, PRR11, AHSA1, BLOC1S5, FAM111A, YPEL5, PSMA7, TMEM59, PAPSS1, NUSAP1, KCMF1, NDUFB4, PSMA6, TIMM8B, PLAC8, GOLGA8H,
UQCRFS1, PBK, RPL13AP6, CCNI, CDCA4, COX5B, PPT1, COMMD3, IRAK1, BPTF, PHB1, ATP5PB, IARS1, ATP5F1C, CHCHD2, FKBP3, ARPC5, ASS1, PRDX1, UBE2C, RPL32, TKT, CKAP2, PTMAP5, MYL12B,
ECI2, GPX7, ADD3, RPL9, AKR1B1, ICAM2, CFAP20, UBC, RPL36AL, TSPAN5, BARD1, H3-3B, LOC100272216, SNHG32, PSMB7, UQCRB, RPL23A, FANCI, RPS3, YWHAB, RPS19, ALDH1A2, DSTN, TBCA, SNURF,
USP48, RPL13A, CDKN3, ITM2A, PFDN5, RPL14, LUC7L3, RPN2, SEM1, MCM5, CCNB1, SNRPE, SAC3D1, JARID2, ATP5MC2, HNRNPA0, SEC11A, NDUFA9, CCT7, FOXO3, PTPRC, BNIP3L, SETD5, FDFT1, TFDP2,
CIRBP, PRPF19, IGFBP2, NDUFB5, SNRPD2, RRM1, OXCT1, RPS15, LAPTM4A, USO1, HSPB1, RPL17, LSM3, RAP1GDS1, NDUFS4, RPL5, CCNG1, ALDH9A1, MRPL16, TTC19, CTNNBL1, RWDD1, NELFE, GPI, VPS35,
NCOA4, PPP2CB, SNRPG, PPP1CC, GUSB, RAP1B, CCDC28A, HADHB, RPS9, RPL37A, RPS8, PSMC1, RAD23B, EAPP, PDHB, CERS2, BOLA2, HMMR, JADE1, SNX3, ZNHIT3, FDPS, TXNL1, EIF3H, CD53,
NPM1, COXFA4, NARF, BNIP3, COX7A2L, ITGAE, ATP5PD, ARPC2, ERP29, SATB1, VBP1, GLO1, GOT2, ATIC, RBPJ, ANXA2, PABPC3, UGP2, ANKRD49, THOC2, ETFB, ARL6IP1, ENO1, ZMYND11, IPO7,
GLYR1, HPRT1, EIF3E, COX7B, LRRC47, ZBED5, CDCA8, TOP2A, DYNLT1, APMAP, NOP56, RPL3, DDX1, RACK1, PCCB, PSME2, ATP5MC1, COPS3, ACP1, PGK1, LTA4H, HOMER1, EIF3L, TAF7, ATRAID,
DARS1, NDUFA1, KIF5B, HSD17B12, CSNK2A2, COX5A, EXOSC8, SFPQ, APRT, STARD7, CDKN1B, PSMB8

Down-regulated or lower (213):
LARP1, EEF2, TRAM1, XPOT, CYCS, HSP90AA1, LOC399491, RPS15A, RPS16, NME1, ZNF706, CHAC1, NRAS, TAF10, PABPC1, DTX2P1-UPK3BP1-PMS2P11, GSTP1, PSAT1, GNA13, SRSF1, IFITM3, SSRP1, ATP5MC3, EIF4A2, HSPA8,
IGLL1, FAU, RPS27, MAT2A, NUCLEOLIN, LRPPRC, TLN1, NOLC1, NSD2, DKC1, RPS21, UBA52, SMARCC1, ALDOA, RHOA, RPLP0, CNBP, EEF1A1, CFL1, VDAC1, COX8A, PTPRO, CD81, ACTG1, FKSG49,
HSP90AB1, RHOG, PSME3, B2M, RPS23, SETP4, CDC25B, RPL8, POM121C, RPLP1, LOC642846, NDUFC2, NACA, TUBB, GANAB, MTHFD2, SERBP1, UBE2S, NKX2-5, ARID1A, PFN1, TRIM28, HNRNPR, ATP5F1B, ATF4,
RAD21, MAZ, GAPDH, BTBD2, FKBP1A, MIR1244-3, TRBC1, SCD, E2F4, FASN, HNRNPA1P10, CD3E, MAP7D1, PPDPF, RPS13, AKT1, EIF4G2, PHGDH, PROSER1, PTGES3, TAGLN2, PPM1G, MCM6, GPX1, BANF1,
NONO, RPL11, HMGN3, PCBP1, NUDT3, SLC43A3, HSPD1, SPCS1, LCP1, TFRC, KCTD20, DDX5, IMPDH2, B3GNT2, RPS27A, SLC29A1, SLC7A5, RPS2, HYOU1, HNRNPA2B1, VAT1, DDX21, TUBA1B, MAPK1, YWHAE,
CALM3, ATP2A3, SLC1A5, PPP2CA, RPL26, EIF4G1, OAS3, SRPK1, SNRPB, HMGN2, R3HDM4, ITGA4, TUBA1C, SEPTIN2, SINHCAF, B4GALT5, LOC728825, ATP5F1A, ZNF747, TRMT5, YBX1, ADISSP, RPS4X, RPL39, SET,
CTCFL, SLC25A3, EIF4A1, NME4, IL2RG, C1QBP, CXCR4, RPS26, RPL30, PTPN11, PMAIP1, OPHN1, PPIA, MSN, TBC1D10B, CAPRIN1, ILF2, LEF1, RPL37, RPS17, HMGB2, PTBP1, INSIG1, MATR3, EIF5A,
MID1IP1, NDUFAB1, RPL22, EEF1A1P9, SRM, NOMO2, PKM, ATP1A3, CALR, TMX1, PSAP, ACTB, CANX, MIF, YWHAZ, LDHA, ARF1, HMGA1, TMEM123, YWHAH, PNPLA2, ARHGDIA, ACTR3, RPL36A, PTOV1,
UBA1, IFITM2, GNAQ, HNRNPU, RPL18AP3, RPS5, DDIT4, MRPL3, ZFP36L2, NPIPA1, PKD1P1, HMGB1, MKI67

Set: Rapamycin DB00877 human GSE5824 sample 2459
Study: GSE5824
